# Gallic acid_C32

Organism: Homo sapiens
Source: Harmonizome dataset Tahoe Therapeutics Tahoe 100M Perturbation Atlas
Set type: drug perturbation
Association: gene-drug perturbation associations by differential expression of gene following drug perturbation
Measurement: gene expression by RNA-seq

Gallic acid perturbation in C32 cell line (Tahoe Therapeutics)

Increased expression (100):
FN1, GPC6, HIVEP3, PPFIBP1, MDGA2, DCBLD2, FMN1, ITPR1, WWTR1, NPAS2, PRELID2, ENO1, LEF1, AHNAK, SETBP1, NPC1, MYH9, PHC2, ITPR2, ITGB8, ZYX, IGFBP3, BNIP3, ACTN1, PI15,
DST, AFDN, APP, ASPH, AHR, RCAN1, SMYD3, MACF1, MCL1, PPFIA4, DYNC1H1, EXOC4, SLC5A3, NFE2L1, TSC22D1, PALM2AKAP2, LRMDA, ACTG1, SPTBN1, UTRN, HIVEP2, STRIP2, SPRED1, COL19A1, OSBPL10,
PRKAR1A, TNNC1, RPL3, CDH19, EFCAB13, RAD51B, TPR, PITPNC1, APLP2, IGF2BP3, ADAM19, SHROOM4, FRMD4A, RUNX1, SAMD4A, KHDRBS3, ST3GAL1, VCL, PLEC, SOX13, NRP2, PTGS2, YAP1, SRGAP2, ABHD17C,
VMP1, NIBAN2, BRIP1, ZNF608, TMEM255B, IL6ST, EIF4H, SVIL, BZW1, BACE2, RASSF8, ERRFI1, FMNL2, CHST11, DSTYK, LPP, AOPEP, SIPA1L1, NRIP1, ETV6, PDLIM5, MBD5, YWHAG, CEMIP2, KLF7

Decreased expression (100):
- GAPDH (glyceraldehyde-3-phosphate dehydrogenase)
- VIM (vimentin)
- NDRG1 (N-myc downstream regulated 1)
- ERO1A (endoplasmic reticulum oxidoreductase 1 alpha)
- NUCKS1 (nuclear casein kinase and cyclin dependent kinase substrate 1)
- TMSB10 (thymosin beta 10)
- HSPA5 (heat shock protein family A (Hsp70) member 5)
- DCT (dopachrome tautomerase)
- HLA-B (major histocompatibility complex, class I, B)
- S100A6 (S100 calcium binding protein A6)
- PABPC1 (poly(A) binding protein cytoplasmic 1)
- HILPDA (hypoxia inducible lipid droplet associated)
- VGF (VGF nerve growth factor inducible)
- SCD (stearoyl-CoA desaturase)
- MKLN1 (muskelin 1)
- RBPJ (recombination signal binding protein for immunoglobulin kappa J region)
- PTMA (prothymosin alpha)
- GDF15 (growth differentiation factor 15)
- TANC2 (tetratricopeptide repeat, ankyrin repeat and coiled-coil containing 2)
- RBMS3 (RNA binding motif single stranded interacting protein 3)
- CD74 (CD74 molecule)
- TAGLN2 (transgelin 2)
- SERPINE2 (serpin family E member 2)
- PHF21A (PHD finger protein 21A)
- WSB1 (WD repeat and SOCS box containing 1)
- PDIA3 (protein disulfide isomerase family A member 3)
- TPI1 (triosephosphate isomerase 1)
- FTL (ferritin light chain)
- INSIG1 (insulin induced gene 1)
- CALD1 (caldesmon 1)
- CTSD (cathepsin D)
- S100A9 (S100 calcium binding protein A9)
- VDAC1 (voltage dependent anion channel 1)
- GNAS (GNAS complex locus)
- IER3 (immediate early response 3)
- RNF24 (ring finger protein 24)
- TRIM2 (tripartite motif containing 2)
- TMEM123 (transmembrane protein 123)
- CNOT2 (CCR4-NOT transcription complex subunit 2)
- LGALS3 (galectin 3)
- KMT2E (lysine methyltransferase 2E (inactive))
- CENPF (centromere protein F)
- PKM (pyruvate kinase M1/2)
- HSPB1 (heat shock protein family B (small) member 1)
- WDR45B (WD repeat domain 45B)
- RHEB (Ras homolog, mTORC1 binding)
- CDC73 (cell division cycle 73)
- NLGN1 (neuroligin 1)
- POLR2A (RNA polymerase II subunit A)
- SPARC (secreted protein acidic and cysteine rich)
- HSP90B1 (heat shock protein 90 beta family member 1)
- TPT1 (tumor protein, translationally-controlled 1)
- MARCKS (myristoylated alanine rich protein kinase C substrate)
- LMNA (lamin A/C)
- RPLP1 (ribosomal protein lateral stalk subunit P1)
- CALU (calumenin)
- RPL35A (ribosomal protein L35a)
- HSP90AA1 (heat shock protein 90 alpha family class A member 1)
- PGK1 (phosphoglycerate kinase 1)
- EGR1 (early growth response 1)
- IFITM3 (interferon induced transmembrane protein 3)
- RPS19 (ribosomal protein S19)
- INPP4B (inositol polyphosphate-4-phosphatase type II B)
- ARPC2 (actin related protein 2/3 complex subunit 2)
- REV3L (REV3 like, DNA directed polymerase zeta catalytic subunit)
- RPS8 (ribosomal protein S8)
- KMT2C (lysine methyltransferase 2C)
- MTPN (myotrophin)
- B2M (beta-2-microglobulin)
- RPL34 (ribosomal protein L34)
- CD109 (CD109 molecule)
- ZNF292 (zinc finger protein 292)
- FYN (FYN proto-oncogene, Src family tyrosine kinase)
- RPS6 (ribosomal protein S6)
- UBC (ubiquitin C)
- TAX1BP1 (Tax1 binding protein 1)
- KDM5B (lysine demethylase 5B)
- ADM (adrenomedullin)
- GOLGA4 (golgin A4)
- NPR2 (natriuretic peptide receptor 2)
- SETD5 (SET domain containing 5)
- PTK2 (protein tyrosine kinase 2)
- SLC25A36 (solute carrier family 25 member 36)
- S100A10 (S100 calcium binding protein A10)
- ARL6IP1 (ARL6 interacting reticulophagy regulator 1)
- CYB5R3 (cytochrome b5 reductase 3)
- MTDH (metadherin)
- NAV3 (neuron navigator 3)
- TIMP3 (TIMP metallopeptidase inhibitor 3)
- SCARB1 (scavenger receptor class B member 1)
- MFSD12 (major facilitator superfamily domain containing 12)
- PRKRIP1 (PRKR interacting protein 1)
- NT5C3A (5'-nucleotidase, cytosolic IIIA)
- PFN1 (profilin 1)
- HMGA1 (high mobility group AT-hook 1)
- RAB7A (RAB7A, member RAS oncogene family)
- ARPC1B (actin related protein 2/3 complex subunit 1B)
- TMEM158 (transmembrane protein 158)
- RPS24 (ribosomal protein S24)
- P4HA1 (prolyl 4-hydroxylase subunit alpha 1)
